Gene set: CPC008 A375 6H-ncgc00182392-01-10.0
Species: Homo sapiens
Database: Enrichr library LINCS L1000 Chem Pert
Set type: genes differentially expressed after treatment with a drug or compound
Resource: https://clue.io/

Up-regulated or higher (17):
- AASS (aminoadipate-semialdehyde synthase)
- AKAP9 (A-kinase anchoring protein 9)
- ARHGAP12 (Rho GTPase activating protein 12)
- EMILIN1 (elastin microfibril interfacer 1)
- ERLIN1 (ER lipid raft associated 1)
- FN1 (fibronectin 1)
- INVS (inversin)
- ITM2B (integral membrane protein 2B)
- KIF18B (kinesin family member 18B)
- NOC2L (NOC2 like nucleolar associated transcriptional repressor)
- PKP3 (plakophilin 3)
- PLXNA1 (plexin A1)
- PMM2 (phosphomannomutase 2)
- PRPF18 (pre-mRNA processing factor 18)
- PTK2B (protein tyrosine kinase 2 beta)
- RNF34 (ring finger protein 34)
- RPAP1 (RNA polymerase II associated protein 1)

Down-regulated or lower (16):
DYNLT3 TAX1BP1 ZNHIT3 ASB4 TPI1 ZNF79 ZNHIT6 KIAA0485 ZSCAN12 DPF2 FCGR2C CDK1 CA4 ODAD2 BICD1 ANXA7
